Organism: Homo sapiens
Source: Enrichr library LINCS L1000 Chem Pert
Set type: genes differentially expressed after treatment with a drug or compound
Resource: https://clue.io/

Up-regulated or higher (102):
CKLF, BMP10, ATAD2, NR0B1, MAP3K4, CD47, ATP6V0A1, POGLUT2, ARID1A, ACOX3, GRK5, ELK1, DDX52, ZNF451, CDKN2A, GADD45A, GOLGA1, PTPN12, CEP72, CD80, C1orf35, EPOR, ABCA4, SLC14A2, FLNA,
RASGRF1, ARHGAP11A, ACOX2, CCKBR, RAB5C, CCDC144A, MAP7D1, SMAD3, HFE, LIMCH1, HOMER3, CST8, ASRGL1, CHRDL1, RUFY3, MARS1, GCLC, PAGR1, RSU1, APBA1, CCNA2, SPAG4, CLCN7, NOTCH1, GPC1,
DMWD, KCNMA1, DOCK9, BAX, ARIH1, DST, DSN1, DYNLL1, RETREG2, CD44, NOL3, KRT10, HLA-F-AS1, RRP12, ELP4, TMEM259, CYP1A2, FBXO24, CAMK2B, PRDX4, VEGFA, NPY, COPZ2, CINP, MRM1,
GNAT1, ALDH3B1, GNAI3, NR0B2, APOE, VCAM1, PLS1, BAIAP2, CACNA1D, IGFBP1, DNAH3, GPD2, AQP4, CCNJL, PRDX3, ANPEP, DHRS12, CYP51A1, EMG1, CTNNA1, FRS2, CALCRL, CLDN15, CIAPIN1, KRT12,
CCNA1, CPN2

Down-regulated or lower (95):
- ABCD3 (ATP binding cassette subfamily D member 3)
- ACSL5 (acyl-CoA synthetase long chain family member 5)
- ACTR2 (actin related protein 2)
- AKR1A1 (aldo-keto reductase family 1 member A1)
- ALX3 (ALX homeobox 3)
- AMACR (alpha-methylacyl-CoA racemase)
- AMIGO2 (adhesion molecule with Ig like domain 2)
- ANAPC1 (anaphase promoting complex subunit 1)
- ANKRD12 (ankyrin repeat domain 12)
- APBB2 (amyloid beta precursor protein binding family B member 2)
- AQP8 (aquaporin 8)
- ARHGAP25 (Rho GTPase activating protein 25)
- ARID5B (AT-rich interaction domain 5B)
- ASGR1 (asialoglycoprotein receptor 1)
- B3GALT1 (beta-1,3-galactosyltransferase 1)
- BAHCC1 (BAH domain and coiled-coil containing 1)
- BHLHE40 (basic helix-loop-helix family member e40)
- BMP4 (bone morphogenetic protein 4)
- BMP6 (bone morphogenetic protein 6)
- BNC2 (basonuclin zinc finger protein 2)
- BTBD3 (BTB domain containing 3)
- CALML5 (calmodulin like 5)
- CASKIN2 (CASK interacting protein 2)
- CASP3 (caspase 3)
- CCDC15 (coiled-coil domain containing 15)
- CCDC81 (coiled-coil domain containing 81)
- CCNB2 (cyclin B2)
- CD81 (CD81 molecule)
- CDHR1 (cadherin related family member 1)
- CDK5RAP3 (CDK5 regulatory subunit associated protein 3)
- CDKN1C (cyclin dependent kinase inhibitor 1C)
- CDX1 (caudal type homeobox 1)
- CISD1 (CDGSH iron sulfur domain 1)
- CLDN7 (claudin 7)
- CLN3 (CLN3 lysosomal/endosomal transmembrane protein, battenin)
- CRHR2 (corticotropin releasing hormone receptor 2)
- CSN1S1 (casein alpha s1)
- CTNND1 (catenin delta 1)
- CUL9 (cullin 9)
- DAXX (death domain associated protein)
- DCAF6 (DDB1 and CUL4 associated factor 6)
- DDR2 (discoidin domain receptor tyrosine kinase 2)
- DEGS1 (delta 4-desaturase, sphingolipid 1)
- DMAC2L (distal membrane arm assembly component 2 like)
- DMP1 (dentin matrix acidic phosphoprotein 1)
- DPY19L2P2 (DPY19L2 pseudogene 2)
- EHD1 (EH domain containing 1)
- EIF1AX (eukaryotic translation initiation factor 1A X-linked)
- EP300 (EP300 lysine acetyltransferase)
- ERGIC3 (ERGIC and golgi 3)
- ERLIN1 (ER lipid raft associated 1)
- EXOSC4 (exosome component 4)
- FAM120A (family with sequence similarity 120 member A)
- FAM149B1 (family with sequence similarity 149 member B1)
- FAM153A (family with sequence similarity 153 member A)
- FDFT1 (farnesyl-diphosphate farnesyltransferase 1)
- FPGS (folylpolyglutamate synthase)
- FTSJ1 (FtsJ RNA 2'-O-methyltransferase 1)
- GABRR2 (gamma-aminobutyric acid type A receptor subunit rho2)
- GMPR2 (guanosine monophosphate reductase 2)
- GYPA (glycophorin A (MNS blood group))
- HCK (HCK proto-oncogene, Src family tyrosine kinase)
- HS3ST3A1 (heparan sulfate-glucosamine 3-sulfotransferase 3A1)
- HSF1 (heat shock transcription factor 1)
- JPT2 (Jupiter microtubule associated homolog 2)
- KCND3 (potassium voltage-gated channel subfamily D member 3)
- LINC00574 (long independently transcribed non-coding RNA 574)
- LINC01565 (long independently transcribed non-coding RNA 1565)
- LOC100170939
- LPGAT1 (lysophosphatidylglycerol acyltransferase 1)
- METRN (meteorin, glial cell differentiation regulator)
- METTL4 (methyltransferase 4, N6-adenosine)
- MISP (mitotic spindle positioning)
- MST1R (macrophage stimulating 1 receptor)
- MTCL1 (microtubule crosslinking factor 1)
- MVB12B (multivesicular body subunit 12B)
- NALF2 (NALCN channel auxiliary factor 2)
- NOC2L (NOC2 like nucleolar associated transcriptional repressor)
- PNMA2 (PNMA family member 2)
- PRR15L (proline rich 15 like)
- PUS7L (pseudouridine synthase 7 like)
- RAC2 (Rac family small GTPase 2)
- RECK (reversion inducing cysteine rich protein with kazal motifs)
- RFX5 (regulatory factor X5)
- RPAP1 (RNA polymerase II associated protein 1)
- RRN3 (RNA polymerase I transcription factor RRN3)
- SH3BP5 (SH3 domain binding protein 5)
- SLC25A16 (solute carrier family 25 member 16)
- SMYD3 (SET and MYND domain containing 3)
- TMCO1 (transmembrane and coiled-coil domains 1)
- TMEM258 (transmembrane protein 258)
- TSPAN4 (tetraspanin 4)
- USP14 (ubiquitin specific peptidase 14)
- VPS72 (vacuolar protein sorting 72 homolog)
- XBP1 (X-box binding protein 1)

Gene set: CPC014 A549 6H-BRD-K75081836-10.0
